Experiment: FLI1 KD HUMAN GSE27524 CREEDSID GENE 1602 DOWN
Species: Homo sapiens
Database: ChEA3 benchmark signatures
Content: genes that go down after a single transcription factor is knocked out, knocked down or overexpressed (GEO study)

Genes (256):
ATP1A1, SNHG17, CDC45, ADRB3, SIK1, GINS3, TFAM, DAPK1, KDSR, FZD1, PUS7, CD83, RPP25, DCTPP1, ABHD6, IGF1, TBC1D5, EEF1E1, PUS1, RRP7BP, MYBBP1A, PMCH, F3, SUV39H2, ORC1,
CHAF1A, TARDBP, NIP7, HHEX, USP36, NT5DC3, DLG2, GNA14, HK2, NOP2, ZNF239, SMAGP, NKX2-5, NPR3, WDR76, PENK, TOR1B, NPY5R, MRTO4, STEAP3, ADRA1D, URB2, GRWD1, XPO4, CAMTA1,
SYNC, RCL1, MYB, CALML4, RRS1, DDX11, NDUFAF4, KHK, HOXD13, PRKCB, E2F1, HOOK1, KIT, LBH, NUDT11, AEN, ETS2, ID2B, POLR1G, MYC, EXOC6B, MCAM, GRK5, PKP1, STEAP1,
CSPG5, SHISAL1, RFWD3, FCHSD2, NAA15, DKK2, SH3PXD2A, NPY1R, POLQ, MCM10, IDH3A, NOL6, KLHL21, PWP2, CENPN, LRRC8B, ZBTB16, CCNE2, MRS2, SH2B3, PALS1, RHOH, FLI1, CCND1, TXNIP,
ABTB2, YPEL5, TIMM50, CHAF1B, FADS3, PLS1, IMP3, UBE2G2, E2F5, MSC, DDX52, EPB41, PPAN, PAPPA, MAK16, PRR5L, TEAD4, MCL1, BYSL, CLN6, LYRM1, DUSP26, PPP1R1A, CER1, RIBC2,
PTGER3, CHN2, TRPM4, KCNN1, BRIP1, PPRC1, AKAP1, PCSK2, NUP58, SGK1, GRPEL1, NR0B1, PKMYT1, RIPK4, EXOSC9, RUBCNL, PEG3, TNFRSF12A, RRP1, CHRNA5, SNHG3, CDT1, CXCR4, IRX5, SLC5A6,
ALPL, KALRN, CDC25A, DKC1, TXLNG, MGAT4C, PARM1, SLC35F2, ID2, SLC24A3, DDX21, ST8SIA5, NOLC1, POP1, DTL, FOSL1, GFRA2, BCL7A, HELLS, TTLL12, XRCC3, GYG2, CNTNAP2, DCLRE1A, ARC,
RRP9, SLCO5A1, OSTM1, POLR3K, SSR3, IL1RAP, UNG, CEP85, SLC29A1, BCL11B, USB1, SNORA21, PPIF, CADPS2, MARCHF1, ZNF551, GCH1, CCDC86, SKP2, MCM4, ADAMTS1, YRDC, SLC11A2, DAB1, KMO,
FEV, PAX9, ARHGAP19, TFRC, UTP20, GEMIN4, ZDHHC3, CALCB, PNP, NKX2-2, TFEC, CTPS1, UAP1, EXO1, NR4A3, DLX5, JCAD, PDSS1, TNFRSF21, ZNF124, HSD17B2, WT1, BRIX1, SSX2B, RCOR1,
SLC26A2, DAPK2, FGF13, CDC6, MYOM2, CCNE1, NUDT15, OBI1, KCNJ18, AMOTL2, CACNB2, CITED2, NLGN4X, NFATC2IP, POU4F1, RAP1GAP, PCDH8, CLDN1, FAS, THEM6, MCMBP, MYO10, CDH8, DGKG, WWC1,
PNO1, DCLRE1B, LETM1, CDCA4, FDX1, PADI2
